CPC015 A549 24H-chlorambucil-10.0
Homo sapiens, Enrichr library LINCS L1000 Chem Pert

Set type: genes differentially expressed after treatment with a drug or compound
Resource: https://clue.io/

Up-regulated or higher (55):
DGCR6L, RTN3, HADHA, APOE, CDH8, CGA, WSB1, ZNF148, AGER, NOP14-AS1, AIRIM, NR1H2, ZWINT, NOSIP, GDF10, RAC2, CNPPD1, HOOK2, GNL3L, WNT7A, GYG2, DTX2, IDH3A, AP2B1, TATDN2,
SUGCT, FAM182B, ITPR2, NRG1, ATP6V0A1, RBCK1, DDB2, ST3GAL6, HEXB, RRP1B, WSB2, P2RY2, DMRT1, ZSCAN32, EPRS1, ALMS1, CLEC10A, NT5C, MAGI1, RARB, CNOT1, ABCC3, CCDC177, ZNF83, PSMB10,
CHMP7, DPYD, COTL1, ETV2, BCL2L13

Down-regulated or lower (39):
- CCND2 (cyclin D2)
- C1orf116 (chromosome 1 open reading frame 116)
- ICAM1 (intercellular adhesion molecule 1)
- PTPRC (protein tyrosine phosphatase receptor type C)
- EFCAB11 (EF-hand calcium binding domain 11)
- CLDN7 (claudin 7)
- NR0B1 (nuclear receptor subfamily 0 group B member 1)
- ODR4 (odr-4 GPCR localization factor homolog)
- GAPDH (glyceraldehyde-3-phosphate dehydrogenase)
- ARHGAP15 (Rho GTPase activating protein 15)
- GHRHR (growth hormone releasing hormone receptor)
- BZW1 (basic leucine zipper and W2 domains 1)
- ACADL (acyl-CoA dehydrogenase long chain)
- ATXN10 (ataxin 10)
- SZRD1 (SUZ RNA binding domain containing 1)
- IL27RA (interleukin 27 receptor subunit alpha)
- ARID1A (AT-rich interaction domain 1A)
- H2BC4 (H2B clustered histone 4)
- CCL5 (C-C motif chemokine ligand 5)
- PMAIP1 (phorbol-12-myristate-13-acetate-induced protein 1)
- DAXX (death domain associated protein)
- OXCT1 (3-oxoacid CoA-transferase 1)
- ASPH (aspartate beta-hydroxylase)
- RASL12 (RAS like family 12)
- LPCAT4 (lysophosphatidylcholine acyltransferase 4)
- AQP1 (aquaporin 1 (Colton blood group))
- ABCC6 (ATP binding cassette subfamily C member 6)
- ESRRA (estrogen related receptor alpha)
- P4HA2 (prolyl 4-hydroxylase subunit alpha 2)
- TSPAN4 (tetraspanin 4)
- AURKA (aurora kinase A)
- TAF1A (TATA-box binding protein associated factor, RNA polymerase I subunit A)
- BCR (BCR activator of RhoGEF and GTPase)
- TMA16 (translation machinery associated 16 homolog)
- BTNL2 (butyrophilin like 2)
- EHMT1 (euchromatic histone lysine methyltransferase 1)
- TIMELESS (timeless circadian regulator)
- CEP85 (centrosomal protein 85)
- CPNE6 (copine 6)
